Organism: Homo sapiens
Source: Enrichr library LINCS L1000 Chem Pert
Set type: genes differentially expressed after treatment with a drug or compound
Resource: https://clue.io/

Up-regulated or higher (13):
- AREG (amphiregulin)
- ALCAM (activated leukocyte cell adhesion molecule)
- PRKAR2B (protein kinase cAMP-dependent type II regulatory subunit beta)
- WIF1 (Wnt inhibitory factor 1)
- RETREG1 (reticulophagy regulator 1)
- CD59 (CD59 molecule (CD59 blood group))
- LEF1 (lymphoid enhancer binding factor 1)
- C3 (complement C3)
- AIF1 (allograft inflammatory factor 1)
- TPD52 (tumor protein D52)
- ESR1 (estrogen receptor 1)
- BAG3 (BAG cochaperone 3)
- ID1 (inhibitor of DNA binding 1)

Down-regulated or lower (15):
- CDKN1B (cyclin dependent kinase inhibitor 1B)
- AMOTL2 (angiomotin like 2)
- PLK2 (polo like kinase 2)
- CDC25A (cell division cycle 25A)
- RBPMS (RNA binding protein, mRNA processing factor)
- AURKA (aurora kinase A)
- CCNB1 (cyclin B1)
- EFS (embryonal Fyn-associated substrate)
- PFKP (phosphofructokinase, platelet)
- TUBB (tubulin beta class I)
- ELANE (elastase, neutrophil expressed)
- PSRC1 (proline and serine rich coiled-coil 1)
- CDCA4 (cell division cycle associated 4)
- KYNU (kynureninase)
- SETBP1 (SET binding protein 1)

Gene set: LJP006 BT20 3H-PHA-793887-0.37
